Organism: Homo sapiens
Source: Enrichr library LINCS L1000 Chem Pert
Set type: genes differentially expressed after treatment with a drug or compound
Resource: https://clue.io/

Up-regulated or higher (14):
ADH5, ALDH9A1, ANKRA2, CUL4B, DCUN1D4, DDX60, NFIB, NRF1, PKLR, PODNL1, RASA1, RGS5, RPIA, SKIC2

Down-regulated or lower (14):
ALG12, AMDHD2, ASMTL, CDC45, IPO9, KLHL20, LDLRAP1, MBNL1, MTCL1, NAV2, PPFIBP2, TCF20, TRIB1, TRIB3

Gene list: CPC008 HT29 6H-ncgc00182327-02-10.0
